Gene set: CB-31-UO16_10uM (part 1 of 3)
Species: Homo sapiens
Database: Harmonizome dataset NIBR DRUG-seq U2OS MoA Box Gene Expression Profiles
Description: Dose=10uM, JTC-801 free base, OPRL1 gene inhibitor;OPRM1 gene inhibitor targeting OPRL1, OPRM1 (Novartis, 5311340)
Link: https://pubchem.ncbi.nlm.nih.gov/compound/5311340
Set type: drug perturbation
Association: gene-drug perturbation associations by differential expression of gene following drug perturbation
Measurement: gene expression by RNA-seq

Increased expression (101):
MT1E, MT1X, RPL39, MMP3, HSPA6, MMP13, MT2A, RNF39, FOS, SLC30A1, RPL26, PPP1R15A, HSPA1B, RPL9, CCT8, HERPUD1, NDUFA8, IER3, CNIH1, BIRC2, TFDP2, MAFF, BTG3, SCG2, DCDC2C,
MYCT1, TMBIM6, CXCL8, ING1, MYC, SUB1, SNAI1, RPS13, RPL31, PHLDA2, RNF38, BCL2L2-PABPN1, TSLP, TAF1D, SOD2, RPS2, PCK2, RNF40, DGKI, PNRC2, IER2, CCNC, GADD45A, ABCG2, IKZF5,
KLHDC10, ARL5B, NTF3, ZFAND5, INTS14, LDHB, RPL22, RSRC2, MT1G, CHMP5, EIF5, VSIG2, MPV17L2, ELOVL5, KIRREL1, CTSE, RPS3A, RPS21, FMN1, CBX6, PPA1, RCAN1, HYOU1, ZFP36L1, NAB1,
WHRN, C9orf40, PHKA2, SH3BGRL, LZTR1, HCFC2, ESF1, MRPL32, PTPN2, ANKRD34A, ERBIN, AMZ2, XBP1, CDC73, ZNF615, PMAIP1, MRPL19, CHORDC1, THNSL2, KPNA4, GGCT, RNF11, ARF4, ARFRP1, CCNT1,
CD44

Decreased expression (7192):
PPP1R11, SPATS2L, RAB5C, UBE2L3, MICU1, ATP6AP1, SLC66A2, DALRD3, MLEC, UROS, AMIGO2, DHRS2, NDUFA9, MRPL18, CCDC137, NUDT16L1, P3H1, POLD1, ARL3, TUBG1, SENP3, DDX54, MTHFD1L, ENSA, BCAT2,
ARLN, ANKRD40, SLC6A8, MAGEA11, RBFA, MICAL2, IPO9, RELA, MRPL48, ENO2, SMARCA4, CCNE1, RMND5B, MAGED1, RIC8A, HEXA, CAPZB, PSMC3, EMC1, CGGBP1, MAEA, CYB5B, NCK2, REPIN1, LRP10,
NABP2, DYRK4, RAPGEF1, TBC1D1, TIMP2, NFATC2IP, TKFC, SLC5A6, RBPJ, MRPS21, SDHAF1, RTL8C, MCAM, JMJD6, SLC12A9, GPAT4, FADS2, UBE2S, CLTC, IPO5, UCK1, COTL1, FSTL1, EDARADD, CHLSN,
NCKIPSD, GNAS, NTAN1, UBXN1, DDX17, CLPTM1L, SAMD11, RTF1, NSUN5, POLR3H, GSTK1, WFS1, ZNHIT1, CLTA, MRPS27, BIRC5, GPX1, MYEOV, FCGRT, LRRC41, GOSR2, MRPS25, NCOA3, FLNB, UQCRC2,
MANF, TFPT, KIAA2013, CHMP7, MICOS10, PGLS, RAB8A, FBLN1, PTGES3L-AARSD1, LRRC8A, CANT1, PUF60, LBHD1, AHCYL1, CCDC102A, PTRH1, PPP1R16A, HDGFL2, DDX24, RRM2, ZNF706, EIF2B5, HEBP1, LSM10, MED27,
LUZP1, KLHDC4, TXNRD1, LRRFIP2, IP6K2, POLE4, SYNJ2, SLC39A9, MCRS1, CNOT9, WWC1, EIF4EBP1, TPST2, WBP1, UNC45A, CDC37, SLTM, NMT1, UBXN6, IP6K1, TRIM58, RUNX1, PRPSAP1, STK11, RNF7,
RNF34, PDCD11, WDR33, ACAA1, SUV39H1, BIN1, NOL9, COMTD1, PLK2, MGME1, ELAVL1, PROSER2, C1orf122, SLC27A5, ATF6, MRPL13, GID8, INTS5, CBFB, TOMM34, COA8, HNRNPAB, FZD2, TAFA5, VAPB,
STUB1, NOMO2, ARHGEF39, ACO2, MMACHC, ZNRD2, RHBDD2, AGTRAP, ZNF749, WIPF1, TSPAN3, TSEN54, SH3GLB1, GDF11, BRD9, SMDT1, MGAT5, DOK1, SMIM7, NCS1, UCP2, CYBC1, PIGW, ERG28, GAR1,
ZNF185, RTL8A, BAIAP2L1, RNF26, PPT2, DHRS4L2, HRNR, OGFOD3, GDI2, TOR1AIP2, UBE2N, NACA2, TFDP1, HAUS7, PCBP4, MRFAP1, MRPL37, MRM2, ABI2, FBH1, MEA1, TUBB4B, RSAD1, AFG3L2, NUTF2,
HDDC2, CLPP, PRPF8, CCDC167, EIF3B, MRPL10, CLMB, IFI30, C9orf78, NINJ1, XPC, PARD3, ATRX, KTN1, KLC1, TAGLN, GGA3, AKT3, NSD2, CBX2, SS18, CHD1L, TTI1, EIF4A3, PLCB3,
TMEM18, PRMT5, SNRPN, GPS2, POP7, PACSIN2, FKBP1A, PRPF38A, PEX16, HUWE1, SUGP2, CCDC32, DHCR24, PPM1F, FAM162A, PRPF19, EXO5, JDP2, PFKP, GPATCH4, PTPRN, NDUFS3, NRDC, CLCC1, GLO1,
CTSC, COPA, TRRAP, TPD52L2, SELENOS, SLC2A4RG, DYNLL2, PAQR4, RPL7L1, GOLM1, RMDN3, STRADA, CDK4, ZMAT5, USP22, TLN2, SMIM12, MOGS, FLYWCH2, NENF, PROC, JPT1, YTHDF1, GTPBP6, BLMH,
NAT10, SYTL1, ANAPC16, PITPNB, AP3D1, DNAJC7, SF3B5, FXN, TCEA2, CST3, NDUFS2, ARHGEF40, CD276, PSMD8, OXLD1, GPKOW, PLIN4, NDRG3, EI24, HDLBP, PJA1, TIMM13, FBXL18, PRDX2, NAPRT,
CSTF3, NFE2L1, PMVK, TMEM208, TNFAIP1, EIF6, CDK11A, NDFIP1, OGG1, ARID5A, GDPD5, TNRC18, GGA2, MCM4, CHST12, USB1, RNPS1, UBQLN1, RCE1, COL6A1, IFI27L1, MTCH1, ZNHIT3, GNB1, FLYWCH1,
PFN1, RUSC1, AKT1, VKORC1, DERL2, AP1B1, GRWD1, SUPT20H, DTYMK, SCD, EBNA1BP2, SNTA1, SPRYD4, BUB1B, ATP6V0C, LAMA1, MAST2, SEC14L1, DTNBP1, PRDX1, DENND10, MAVS, ARPC1B, GJD3, EIF4E2,
AXIN1, HSP90AB1, MIOS, APLP1, C6orf15, MED25, NUDT22, RPL21, TPX2, CTSB, CORO1B, HEMK1, ORMDL2, ARHGEF19, TKT, SMURF1, RPL8, CXCL14, SPPL3, NT5DC2, GNPNAT1, BCS1L, NDUFAF8, ZNF580, HADHA,
AKT2, FXYD6-FXYD2, ICMT, CHAC1, CACNA1A, SRMS, ABCF1, ZNF581, KANK2, RNASE7, WDR54, LACTB, PEF1, USP11, DUSP28, CTNNBIP1, PRNP, NOTCH3, SMUG1, MIMS2, MYL6B, GRSF1, PPP1R26, IMMT, TRMT2A,
RNF121, FUCA2, PRKAR2A, MCFD2, ABCF2, TMED4, MED15, GINS4, RAB7A, PXMP4, TERF2, ARL16, PSMB5, MTG1, TAF11, STOML2, TRAPPC1, NXN, SLC44A2, TMEM160, APEH, ABHD14A-ACY1, ARMC7, ATRAID, ZNFX1,
PPP4R1, EFR3A, WDR45, TUFM, METTL22, KPTN, COL6A2, SF1, CUEDC2, ASB6, WWOX, FANCE, CNDP2, FAM193B, GTSE1, FAM120AOS, TUBB, THAP7, DPP9, EIF2S1, IFI27L2, ENKD1, FSTL3, FEN1, SH2D5,
MRPL58, MIB2, C22orf39, ARPC4-TTLL3, MKNK2, MRPL36, FRMD5, STMN1, CNPY4, XPNPEP1, RPS28, JTB, TANGO2, SUMO2, SDK1, SNRNP25, PLPP4, IFT52, PKMYT1, LAMTOR4, IST1, DIAPH1, ACTN1, CSK, PPP1CA,
SUPT5H, GOT2, RHOA, PLEKHB2, VMA22, POLDIP3, HAX1, DAD1, FN3KRP, KPNA2, FANCI, CENPM, CSAG3, USP36, CHCHD6, STARD10, ADCY8, PIF1, DCTN2, ENTPD6, TIMM17A, TOMM22, DAXX, NT5C3B, ZNF316,
LMAN2L, RTCB, SPATS2, CTSH, SIN3A, MRGBP, ETNK2, ZSCAN29, LONP1, CENPX, URGCP-MRPS24, XRCC6, DOLPP1, TAC4, ZNHIT2, NDUFAF2, ANKRD9, PTGES2, RPS6KB2, RBM23, RTN3, LPCAT3, FAM20C, CPSF6, TIMM9,
OTUD5, RBM4, CDS2, RPS3, CSDE1, NUDT14, MRPL23, RRAGA, DENND5A, ASH2L, SYNGR2, IFRD2, DNMT1, CHAF1A, ZCCHC24, CREB3L4, COPS6, TUBA1B, SSBP4, MMS19, EIF3G, ANTXR1, RBM6, BAD, COMMD9,
SLC7A6, CBX1, ARPIN-AP3S2, TSPYL2, RPL13A, PDZD2, TCF25, PSME4, SURF4, FHOD1, NOP10, QDPR, CCDC142, GATD1, GPNMB, PPP2CB, TBC1D14, ASS1, PARP1, ISY1-RAB43, BRD2, KDM5B, CCHCR1, PRPF31, POLR2F,
LUC7L, TRUB2, HMGN3, DEPP1, POLR2J3, ZNF384, KIFC1, DYNC1LI1, TMPO, ANKRD13D, SMC1A, NUBP2, VARS2, LRPAP1, ZFYVE27, HADHB, RNF181, TMEM97, RITA1, MED24, FES, SMCO4, EDC3, FAHD2A, UBE2G2,
ZNF664, PDXK, TUFT1, AIG1, TMED9, UQCR11, EIF4B, SACK1D, ARFGEF2, SLC50A1, KIFC3, EGFL7, HNRNPLL, TACC1, SNRNP40, RCC1L, COX19, KRT10, CSTF1, ITGA5, GCN1, ADGRE5, HNRNPD, RETREG3, HAGH,
POLR2J, TUSC2, SSH3, VPS16, VAMP2, STAT2, ANAPC11, PACSIN3, SLC26A6, VTA1, MAPKAPK2, TEAD3, PRR13, UNKL, RAD51, PSMD13, MAGEA6, TPM4, CALCOCO2, ADCK5, MYL6, COMMD1, GBA2, ARL2, SEPTIN11,
CHMP1A, NDUFS1, CENPF, HERC2, TTC1, C1orf198, SFT2D1, VPS45, CCAR2, NADK, TOR1B, UNC119B, SNRPC, BAG1, DHCR7, PTBP1, SURF2, SMIM13, ASAP1, PGAM4, SNUPN, PARP2, MTLN, ELOF1, CDCA3,
UBE2Z, MAN1B1, NAGA, RHOQ, MAGEF1, DDOST, CSTB, BCAT1, KCTD2, PRR11, NCDN, SMG7, PYCR1, NUDC, PLBD2, MBTPS1, EIF3D, RPRD2, DTX2, COX14, NUPR1, GPR137, TBC1D22A, DEXI, LAMB3,
ZFAND3, TIMMDC1, ECE1, POMZP3, ZDHHC7, IFT22, PTPRF, MDH1, RPP25L, HDAC11, TMEM14C, FUBP1, SLC25A26, KXD1, VPS72, PSMF1, HTATIP2, CWC15, MGRN1, TWNK, P4HTM, GGCX, CMTM3, FAAP20, CCDC3,
CD81, NOC4L, C1orf50, ANKRD11, PSMD11, PKNOX1, COMMD3, MTOR, MTERF4, FAM32A, FHL2, AKR1B1, SPECC1L, COMT, GLRX5, SLC12A4, GNPTAB, ZC3HAV1, AEBP1, OAZ1, ELAC2, LZIC, ELMO2, AP5B1, FAM53C,
MPDU1, GRK3, LRIG3, CDK5RAP3, RER1, TMEM179B, EIF2B3, HMGN2, SIKE1, IPO13, SNN, TMSB15B, AGBL5, SYVN1, FOXM1, CYFIP2, AP4M1, ENTR1, SIN3B, TPM1, ATP6V0B, CCDC24, MSRB3, LRRC14, SAT2,
PSME1, PPP6R3, NT5C, PAFAH1B3, GSTM3, TLN1, GTPBP3, PAPSS1, LSM7, ADIPOR1, NIPSNAP2, DKC1, ZBTB25, C1QTNF2, FAF2, NOC2L, ATP6V1E1, EXOSC1, UBE2Q1, FBXO44, FAM91A1, ATPAF1, ZCCHC17, PRAME, COX5B,
TACC3, P4HA2, IAH1, NPEPPS, PTCD1, TMEM138, EIF3F, CS, PGK1, RPL3, IL32, DYNC1H1, CRIP2, SPSB1, A1BG, CPA4, TPI1, RBBP7, WRAP53, GUK1, RASGRF1, LARP6, MARK4, NTHL1, LETM1,
S100A9, HAUS4, BATF3, MTURN, SYCE1L, SHARPIN, ZKSCAN5, SRRT, GEMIN6, EIF2B4, ORAI2, ANKS6, WRAP73, TRMT5, CHD3, NUP214, DDRGK1, ADAMTS12, CCND1, SH3GLB2, SLC38A10, MCM3, POLE, CCDC85C, TUSC1,
NCBP1, OCEL1, NUDT5, TWSG1, DAG1, PHPT1, C15orf61, VEZF1, ANAPC15, SELENOH, SDR39U1, MYCBP, LIX1L, AKR7A2, MGMT, FOXP1, PHF23, C14orf119, MAGI1, YRDC, NDUFB10, ITGAE, TOMM5, PLXNA1, PTK7,
DLST, PHF5A, GFER, TCTN3, PPID, BLCAP, SORT1, FKBP14, SLC25A4, GNS, SMYD2, RBBP6, POFUT1, ARL8A, GPAA1, METTL4, RCC1, GGA1, MTFR1L, ACOT2, HACD3, PIKFYVE, NAA60, TNFAIP8L2-SCNM1, FAH,
TIMM10, RPL18, EEF1AKMT4, GALNS, CLPTM1, KATNB1, EVL, PPP1R14B, TMCO1, POM121C, NME3, SIGIRR, NEURL1B, RBM42, TRO, GTF2IRD1, DPYSL3, TRIR, SUGCT, TOR3A, ATG4B, TMEM37, SEC31A, ALAD, ISG15,
AP1G2, SSU72, DIPK1B, SERPINB1, MAPRE1, PON2, NAP1L1, CRTAP, PRRC2B, CDK5, CDC42, TP53I13, MTHFD1, LRIG1, AHNAK2, RSL1D1, ABCD4, MRPL57, AP2M1, LGMN, ELOA, RBM22, TSLIG3A, NAB2, FTH1,
SMC4, DHX30, RAP1B, CISD3, DGCR2, YBX1, TSPAN31, SIL1, SIPA1, DAND5, IFITM3, KCNJ3, TSPAN6, DCTD, CCDC80, GRIPAP1, ZNF574, SAC3D1, ERAL1, CCT7, NASP, LIMK2, PCGF3, SNRPA1, AFDN,
SNX17, TCFL5, TM9SF4, ZW10, PRPF6, PAGE2, ZNF451, DDX19A, YIF1B, LINC02762, LLPH, PPIF, WDR77, AP2B1, COL5A1, COL16A1, CARD10, ZNF428, HSD11B1L, BRD3OS, MVB12A, STAU1, ACADVL, SVBP, BRK1,
GEMIN4, CMTR1, NME4, SHMT2, YWHAQ, UBAP2, SEPTIN2, SYNJ2BP, LAGE3, STK25, CETN2, SFTPA2, BRD7, TLE3, TRIP6, POLR2J2, CREB3L1, COPG1, SEC61G, PCLO, FAM156B, SRSF1, CFH, PPME1, CKB,
NAXE, MELK, MTMR12, IDH3B, TRIM44, LYRM4, R3HCC1, APRT, DDX1, TNFRSF10B, TSTD1, CCNJL, DNASE1, FAM229B, DEF8, GPX4, GPR176, MPLKIP, BCL10, MRPS34, LMCD1, AMDHD2, SPATC1L, GIGYF1, TSR1,
KLC4, ACSS2, TOMM20, PLEKHA8, CTSL, MRPS18B, DYNLT1, CERCAM, TM2D2, CMSS1, C8orf58, RNF24, SNX12, FBXO9, INO80E, CDC25C, MARVELD1, DGCR6L, MED14, RAI14, RPN2, TRIM3, RPS10, RBM17, NDUFA2,
BROX, AP1M1, RCOR3, SMIM44, COPS7B, SPTBN1, MICOS13, DNAJA1, EEF1D, SLC39A11, TTF2, TIMCC, METAP2, CCDC50, ZNF3, TGFB1, DDX39B, SLC61A1, PIMREG, TRIM27, ZNF207, ZNF599, LSM1, KLHL17, IDH1,
RPLP0, ZNF609, TMUB2, SPARC, USP39, KCNG1, TRNP1, TECR, POLR2I, PIGC, PIAS4, NCBP2AS2, CBY1, PTPRA, WASF2, SDSL, CAPN10, DEAF1, TRIAP1, ENOPH1, P3H3, IL10RB, FRMD8, KIF20A, GSK3B,
EWSR1, JMJD7-PLA2G4B, PURB, CELF1, ARPC5, RSU1, GOLGB1, UBAC1, PODXL, BMS1, MAZ, SRF, RGS12, CYTH2, SDF2L1, PPP1R35, HTRA2, E2F4, DGCR8, CFL2, LHPP, CHTOP, RHOC, RFC2, SNAP23,
NDUFB9, WNK1, PHF10, DNAL4, FASTKD4, PHF20, TBC1D13, RPL41, ADI1, YIPF5, ARPC1A, OAZ2, KCNH8, TCOF1, GSTT2, MAP3K11, ARMCX2, APOLD1, PSMC3IP, MAGED2, CLDN15, ITPKA, SMIM29, ANO10, TGOLN2,
ARHGEF17, ANAPC5, CDK6, COA1, CSTF2T, BCCIP, PITPNM1, CTSA, ADAR, TRIM37, EP400, RBFOX2, RANGRF, UBXN2A, REXO2, METTL9, DLGAP5, NBPF1, CBX5, SCLY, CUX1, RAD23B, AP3M1, REEP5, PARK7,
NELFB, STARD7, TNIP2, HEXD, MBOAT2, CTPS1, ANXA2, MED29, ETV4, FAM89B, EIF4A2, MRPL49, ALKBH3, TSPAN4, PKN1, URI1, RAB3GAP1, SERF1A, UROD, TXNL4A, DNPEP, MFAP2, ATG7, ACOT1, IDH3A,
EXOSC2, PNPLA6, MAP1LC3B2, CCDC6, INTS1, NRAS, SUCLG1, CMC2, RPS5, DHX37, ACYP1, ARL4D, YIPF3, DNAJB12, PSMD1, ELOC, SALL2, BMP1, PI4K2A, PPP6R2, TNFSF9, PGRMC1, LRP3, PPFIBP1, DDX51,
MOSPD3, MPND, DAZAP2, CXXC5, GALNT10, INTS9, CAMK2N2, IL17RA, FSD1, DNAJC5, MFN2, NMT2, SLC35B2, EMC8, QPRT, CENPV, HDAC5, NUDCD3, GOLT1A, PXDC1, MKS1, TMEM50A, THOC7, NFKBIB, CDK14,
ADAM9, RABGGTA, ABHD4, TRIM16, APP, NIN, ABTB1, JOSD1, CMBL, PRKAG1, TMEM25, SH3BP1, NDC1, CATSPER1, TIMP3, ATP13A2, STARD3, CXXC1, TARBP2, PLCXD1, CC2D2A, KIF11, RNF41, RAB3B, CNNM3,
FUNDC2, SLC25A17, NAA38, APMAP, PCBD1, GCAT, HM13, ZFYVE26, CDA, NADK2, AHNAK, SERGEF, AAGAB, ATL3, ZNF789, HNRNPM, LCMT1, NBAS, ATP11A, TUBB4A, STXBP6, ZNF71, PIGS, QTGAL, UBE2O,
SLC25A22, METTL26, HMGXB3, PCCB, UBFD1, B4GALNT4, FKBP1C, KIFC2, DNASE1L1, FARSB, MPRIP, MEIS3, PRMT2IP, TMEM126B, DNAJC21, E4F1, RUFY1, IPO11, MRPL9, TIMM29, TIMM22, ILF3, TMEM186, LRRC58, MXRA8,
NEDD8, RNF166, C4orf46, CPSF2, RBM8A, TMEM167A, ASF1B, MRAS, PTTG1IP, SPACA9, SEMA3B, ECHS1, TPGS2, POLR1A, RBM18, FKBP3, SLC31A1, GINS2, CEP131, SVIP, EML3, CLSTN3, AKAP8L, PCID2, HP1BP3,
TCF12, DSE, ACLY, NREP, RPS27L, TMEM107, ATP5F1B, CDIP1, DDTL, TMEM268, PPIC, PIGT, PREX1, SDHC, PRAG1, LSG1, PRPF40B, ACIN1, MRRF, STAT6, TBL3, SLC2A8, GPANK1, SMPD4, PRPF3,
BANP, ZFAND2B, ATAD3B, EBPL, WWP2, NFS1, HIGD2A, DMWD, IFT20, PPM1G, CYB561D2, PRRC2A, GTF3C2, GATB, ARHGDIA, ZNF302, DDX56, ACD, EIF2AK2, DERPC, ABLIM1, UTP11, COG1, TMEM201, LCAT,
NBR1, SKP1, PTP4A2, DCAF8, ZNF655, SH3RF3, MTPN, GOLGA3, SAP18, STYX, SIRPA, ZC3H14, MYO9B, UBE2J1, UQCRC1, SH3BP4, PFDN1, FBXO17, SEL1L3, POMGNT2, PI4KA, ROCK2, AURKC, DNLZ, PTMS,
ATOX1, RABEPK, PATZ1, DECR2, EMC9, MAP2K5, FGFR1, SDHAF3, IFT38, PYCR3, KNOP1, SPINDOC, DEGS1, COQ9, MAD2L1BP, TOR1A, G6PC3, COX15, STK24, STAT1, DRC4, NRM, HSF1, KCTD14, LMF2,
FOXK1, PEBP1, TSR2, RRAS, TNNT2, TMSB4X, PKP4, RAB4B, WDR70, HNRNPUL1, TSG101, TMEM115, UBE2K, LANCL2, PLEKHG3, HNRNPA2B1, MRPS5, GAS6, MATR3, EPHB2, ADA, OSBPL9, HADH, CYREN, SBDS,
RPS18, LRRC57, TATDN2, MAP4, DHX8, NFYC, KIAA0319L, PANK4, RHOG, DNAJA2, AMPH, COMMD3-BMI1, GPBP1L1, YME1L1, TACR1, DPP3, ACTL6A, EPHB4, UBE2D4, PDCD7, AIFM1, SLC75A1, ARHGEF11, MAFK, RRP36,
SPAG7, RHEB, SNRPE, PRKDC, TNPO2, SND1, VPS33A, PIEZO1, DTD1, WDR74, PUM1, HDDC3, ALKBH2, PKM, NDUFB3, COPZ2, TPGS1, CNPPD1, CHRAC1, PPP6C, MANBA, PIGU, STIMATE, RASA4B, ZFPL1,
ID1, FDXR, FBXO42, MOGAT1, SLC12A7, VPS11, KDELR2, SELENOM, LYPD1, RAN, SMAD3, CCS, VAMP7, TSSC4, CCDC43, TREX1, RPL28, RPL6, FERMT2, YBX3, TOP1MT, EHMT2, RAD9A, FKBP1B, RXRA,
DVL2, RPL23A, FAM111A, DUSP3, GSTO2, SERPINA1, ACBD6, DYNLL1, UQCRHL, SLC25A10, ZDHHC3, SKA2, IFFO2, CDK2AP2, GTPBP1, GET3, RCC2, HYAL3, MYBBP1A, SCO2, ZNF544, CLK3, ESCO2, MEX3A, GPR108,
RHBDF2, LTBP3, CUEDC1, CABIN1, C2orf68, CSNK1D, C12orf43, WBP11, TMEM14B, TK2, WDR6, CTSZ, ENO1, PIANP, ST13, MXD4, TXLNA, MRPS26, ADCK2, POLRMT, LAMP1, ARF3, GABARAP, KDELR3, KCTD15,
SLC10A3, CNOT11, RDH11, LY6E, RPL4, CSRP2, TMEM53, VDAC3, TYMS, TRIM28, MSI2, ELP5, PLPP2, DCXR, PLEKHF1, ACTR1B, CMAS, COPE, MFSD12, NSUN2, ATXN10, SF3B1, BFAR, RASSF7, BEX3,
CDIPT, CRELD1, TUBA1C, RAP1GAP2, EIF3J, DPH7, REXO4, FKBPL, CINP, OGFOD1, ETHE1, STIL, RNASE12, POM121, EARS2, TBL2, ZNHIT6, LTO1, SLC39A14, OTUD3, KDM5A, SLC20A2, RAB40C, RCCD1, NKAPD1,
TGFB1I1, RHOBTB3, TMEM255B, SDHD, SRRM2, PPP6R1, EXTL3, RGS19, ADGRG1, PAICS, ATP6V0E1, DHX33, ZNRF1, SMYD5, MYH10, SAFB, SLC27A4, DPH5, SMAD6, SBF1, KAT7, SGF29, TTL, HDAC1, MIURF,
ATPAF2, TEPSIN, MAPK3, PPP4R3A, CLN6, SMARCD1, SEC13, ZBED1, ZMYND19, NUMA1, ATRIP, CLSTN1, POLR3E, UQCRH, EME1, PYGL, MANEAL, TM7SF3, OBSL1, ETF1, SPIDR, TTC38, PPY, GPS1, SLC39A10,
ACTR3, MAGT1, POLR2L, PSMD14, AOPEP, IKBKE, ARHGAP35, HJURP, PPIE, ATF7IP, FPGS, DPAGT1, NCOA5, NDUFAF6, WDR13, STAT5B, PCDHGA1, TRIM8, PPIL2, RAB27A, SEPTIN8, AMOTL1, RBM19, ZNF106, AK8,
STMP1, MAST3, AVEN, CCDC152, PRELID1, ATMIN, MUSK, SRSF7, CLPB, CDT1, CTNNAL1, BANF1, YPEL3, GNPDA1, PXMP2, SETD1A, TRIM56, FBXW2, CIAPIN1, CNN3, SUN1, LIN9, HELZ, PTPN18, DHX15,
PABPC1L, SDC1, TUG1, NSD3, METTL23, MARCKSL1, RPS9, LONP2, RNF114, HDAC3, PNMA1, EMILIN2, GCC1, TSEN15, YWHAG, ZCRB1, EIF2AK1, OSBP, TEAD2, KIAA0232, PI4KB, ZPR1, SARS2, ORC5, SCHIP1,
PDPR, MSTO1, INPP5F, ARF6, TCEAL8, SERINC3, EEFSEC, SYT17, WDR82, GLIS2, PCGF1, MTFP1, MINDY4, CFDP1, FRMD6, NFKBIE, KCNC4, TNS3, PTRHD1, CRLF1, HINT3, POLR2C, RILPL2, CUL7, SAMM50,
ZNF346, KIF4A, PSMG2, HMBS, S100A4, ZMIZ1, PMPCA, NSMCE2, PCIF1, RFT1, SNRPB, UBE2I, MRPL46, PSMD2, SFXN3, UNC119, CAPN2, KIAA1671, BLVRA, CASKIN2, ABHD11, IL13RA1, CIB2, HNRNPA0, XPO5,
PMM1, CCNI, VSIG10, CENPA, C2orf42, UBE2M, RPS16, UGGT1, PLP2, UBAP1, SLC43A3, ZWINT, SLC33A2, ASPHD2, IDS, CRLS1, PDLIM4, RPL26L1, CCM2, NUDT15, PPAN-P2RY11, GLI2, ADAT1, STRIP1, CPSF7,
SSNA1, CHST14, ZNF33B, AAR2, CAMK1, APH1A, CEP85, DTNB, NIBAN2, MRPL14, AATF, TANC2, TLK2, DUS1L, CKLF-CMTM1, BIN3, MCM5, PEX10, OIP5, USP47, BRAT1, RABL6, FGD1, NADSYN1, SPATA20,
DSCC1, DCAF12, SOAT1, CREB5, EIF3I, CMTM7, EFTUD2, RAB11FIP4, RANBP1, PPIB, NELFA, IVNS1ABP, TMEM120A, LZTS2, FANCG, MCU, GIPC1, RTF2, TMEM245, CCDC97, LMAN2, CDC42EP3, DNM2, LSM4, PPM1M,
S100PBP, THEM4, CTDSPL, TLCD1, ELOVL1, RAB8B, MAT2A, SRPK2, STX5, ANKS3, ESYT2, ZNF691, RAB14, UBN1, EID1, RCAN3, PHETA1, RAB13, VGLL4, MOCS3, TPD52, PLOD1, CDPF1, TRAIP, GTF2H1,
MRPL16, NDUFA11, GATAD1, EXOSC4, FECH, MRPS2, PPFIA1, SLC35E2B, BDH1, SCPEP1, TNFRSF1A, TRMU, EDEM2, HDAC6, SFXN5, GFOD2, TMEM254, RBMX2, MDP1, TTC23, SMAGP, RPS6KA1, CARS2, MAPKAPK3, DCTN1,
PTPN23, IRF3, MRPL41, PINX1, TBCB, STIM1, MFAP1, PARD6G, C8orf33, DHODH, CYTH1, COPZ1, RBM15B, ESS2, MLLT11, MCAT, CNBP, LAMC2, PWP2, CDH4, ARPC5L, UTP14A, STAMBP, PDXDC1, LFNG,
INAFM1, PYGO2, MANBAL, GRHPR, ESYT1, NTMT1, PDIA3, ALG1, TRAP1, ABT1, YJU2, CCDC85B, NCAPD3, GPC1, ALG2, NPDC1, PDHA1, GTF3A, MTMR2, EFEMP2, KIF9, LGALS3, IRAK1, TAX1BP1, NSF,
GATC, FOXRED1, ZSCAN18, MFF, LYPD6, BMERB1, ARHGAP10, RNF220, TBC1D2B, HNRNPUL2, NUP62, ANXA8L1, ABHD14A, MDK, EXOC4, REPS1, SNAP47, ASB8, STX16, MRPL53, ANO2, GDE1, KCTD20, TEDC1, LPCAT1,
CENPO, TUBD1, ASCC1, ZNF281, ABCD3, PNPO, CMC1, FDPS, PABPC4, ID3, DERL1, FOXP4, LBX2, KIF7, ZNF747, FTSJ3, ATP5MC1, VASN, CTNND1, PHYKPL, ZNF395, TYW2, EID2, NOMO1, SFXN2,
PLXND1, NCALD, XRCC3, CMTM8, CHST3, HOXB3, RBBP5, NLRX1, MAU2, F12, NXF1, ACP2, CPNE1, FXR1, TUBGCP3, CAMSAP1, TSPAN14, N4BP1, PNPLA2, BMP5, PARP12, SRP14, RTL8B, CERK, WBP1L,
WDR41, MRPL20, MRPS14, PDPN, TMEM250, OS9, ARFIP2, SEPTIN7, PLAC8, NDUFA7, RANGAP1, WASHC1, GLIPR2, FOXJ2, SLC25A38, TERF2IP, RFX2, ZC3H11A, PMPCB, TP53BP1, ATP6V1H, PLEKHG4, HSDL2, TMEM184B, DHX40,
CKAP4, RAB31, RAB29, QRICH1, RAB11FIP5, LAMP2, CNOT1, DSN1, HDAC8, AMFR, RPP21, CLU, UBE2L6, SSR2, ASRGL1, CACFD1, GLI4, SLBP, BECN1, ATXN7L3, TTLL4, LTBP4, ACOD1, C19orf53, SOX12,
TRIM5, SYS1, PRR5L, BOK, URB1, TMEM59, C12orf57, MYL2, MAP3K4, KRT8, USP14, DHRS7, RHBDD3, FDFT1, GABPB1, MEAK7, DYNC1LI2, ANAPC7, LIMS2, DHX9, SSBP3, RMI2, EPHB3, IVD, DOK4,
APH1B, TOE1, RARA, PRXL2B, RNMT, IREB2, ILF2, ZMYM3, SLC25A44, PIP4K2C, COQ4, TTYH3, SEC22C, PCGF2, ZRANB1, TCF15, MUS81, DROSHA, RAB2A, SDC3, VDAC1, NFATC3, LDB2, WDR25, U2SURP,
BABAM1, PLOD3, PAFAH1B2, JPH3, SLC2A1, UMAD1, SLC25A11, LIN7C, GLB1, FAM120A, IQCE, UMPS, PPM1J, OVCA2, PHB2, RPSA, RNF138, TUBA4A, ZDHHC4, CCSER2, PABPN1, SP8, ANP32B, DHX57, MCM10,
PPIH, TMEM79, PER3, BAX, HOOK3, TIMM50, BMPR2, UBE2C, GMPR2, VAC14, FTO, CASTOR1, PNN, STAM, TRAPPC3, ADSL, MROH6, SP3, NDUFS8, VPS37C, MCC, CAMK2G, BCKDK, DPYSL4, EIF2S2,
POGZ, EPHA2, YY1, EIF4G2, POLR2B, NCAPG, COMMD5, EHD2, TRIP12, NBDY, RPS11, ARL6IP5, BRD3, ACTR1A, ENAH, UBE2H, CCND3, SIRT7, ATP5F1D, NAT14, WDFY3, RNF31, ISOC2, GNPTG, ZNF16,
SERPINH1, AP3M2, RPUSD1, PTPN1, ZNF263, SAR1A, CDC50A, SH3BGRL3, THUMPD3, RAB34, YIPF1, TOR1AIP1, HCFC1, PRDX5, SLC52A2, MAGEA8, GSDME, NDE1, RNF25, HDAC2, EIF2AK4, ERLEC1, WSB2, MAP3K6, PLGRKT,
PREPL, SLC30A3, FZR1, DAAM2, SLAIN2, LARP1, ZBTB17, B3GAT3, AUNIP, BID, CSNK2A2, WDR62, TNPO1, ARVCF, TNNI3, SCAND1, FAM114A1, DYM, NSUN4, ATP8B2, TRAPPC4, CSNK1E, HSPA5, MDN1, TYSND1
